# LJP005 HCC515 24H-LDN-193189-10

Organism: Homo sapiens
Source: Enrichr library LINCS L1000 Chem Pert
Set type: genes differentially expressed after treatment with a drug or compound
Resource: https://clue.io/

Up-regulated or higher (172):
ACBD3, ACKR3, ADIRF, ADM, AKAP13, ARAP2, ARF4, ARL8B, ARMCX3, ATF3, BCL6, BMP2, CCL20, CCNL1, CD44, CD55, CD9, CDKN1A, CHORDC1, COL10A1, COL6A2, CRYBG3, CTSB, CXCL13, CXCL2,
CXCL3, CXCL8, CYLD, CYP4B1, DDIT3, DNAJB1, DNAJB2, DNAJB9, DNAJC6, DUSP5, EGFR, EGR1, EIF2AK3, EPAS1, EZR, FN1, FOS, FOSB, FOXO1, FOXO3, GAB2, GABARAPL1, GADD45A, GADD45B, GATA3,
GPR183, GPRC5A, HBEGF, HERPUD1, HES1, HIVEP2, HLA-DQA1, HMOX1, HSP90B1, HSPA1A, HSPA5, HSPA6, HSPH1, ICAM1, IDS, IER5, IFI27, IFI6, IGHM, IGKV1-5, IGKV4-1, IGLJ3, INHBA, INSR, IRF7,
ISG15, ISG20, JUN, KCTD12, KCTD5, KDM6B, KIF1A, KLF4, KLF6, KLF7, KLHL21, KLHL24, LAMP3, LDLR, LMO3, LRRC15, MAFB, MAFF, MAFG, MAOA, MAP1LC3B, MAPT, MAST4, MICAL2, MIR22HG,
MT1E, MT1F, MT1G, MT1H, MT1HL1, MT1M, MT1X, MX1, N4BP1, NEAT1, NEDD4L, NR4A1, NR4A2, NR4A3, PEA15, PEG3, PHLDA2, PKD1P1, PLPP3, PMAIP1, PMP22, PPP1R15A, PRNP, PTGS2, RAB6B,
REL, RGCC, RGS16, RGS5, RHOB, RND1, RPS6KA2, RRAGC, RRAGD, RSRP1, SAMD4A, SAT1, SDC4, SELE, SERPINB2, SERPINF1, SFN, SFTPA2, SFTPB, SFTPC, SLC2A3, SLC31A2, SMAD3, SOD2, SOX9,
SPAG9, SPARCL1, SPEN, SWAP70, TBX3, TCF4, TIPARP, TNFAIP3, TRIM36, TSC22D2, TUBB2A, USP36, VEGFA, WNK1, XAF1, XIST, ZBTB10, ZC2HC1A, ZC3H12A, ZFP36, ZNF331, ZNF91

Down-regulated or lower (169):
ADGRG2, ADH5, AGR2, AKR1C3, ALDH1A1, ALDH3A1, ANP32E, ASPM, AURKA, B3GNT1, BICC1, BIRC5, BUB1, CA12, CCL2, CCNA2, CCNB2, CCNF, CD24, CDC20, CDC7, CDK1, CDKN2C, CDKN3, CENPA,
CENPF, CENPU, CFH, CFI, CHEK2, COA1, COQ2, CTSC, CXCL12, CYFIP2, DAG1, DDB2, DLGAP5, DTL, ECT2, EFEMP1, EZH2, FANCI, FOXM1, FXYD2, GABRP, GALNT12, GATM, GRIA2, GUSB,
GZMA, H2AZ2, HMGB1, HMGB2, HMGN3, HMMR, HOXB7, ICMT, IGFBP2, IMPA2, ITGB3BP, KIF14, KIF15, KIF18B, KIF20A, KIF4A, KRT81, LAMB1, LAPTM4B, LBR, LGR5, LIG1, LUM, LYZ, MAD2L1,
MAL, MANSC1, MCM2, MCM5, MCM6, MET, MGST2, MKI67, MYBL1, MYCBP, MYLK, NAT1, NDC80, NEK2, NIPSNAP1, NME4, NPY1R, NR2F2, OSBPL10, PBK, PBX1, PCLAF, PCNA, PDZK1, PLS1,
POLE2, PON2, POSTN, PPA2, PRC1, PRIM1, PRSS23, PSIP1, PSMG1, PSPH, PTTG1, RACGAP1, RARRES1, RBBP7, RFC2, RFC3, RFC4, RGS2, RRM2, S100A4, S100A8, SCP2, SERPINA1, SERPINE2, SFRP1,
SKP2, SLC16A4, SLC26A2, SLC37A4, SLC3A1, SMC2, SMC4, SNRNP25, SORL1, SPDL1, SPP1, STMN1, STUB1, SUV39H1, SYNGR1, TACC3, TCN1, TDP1, TGFBI, TGFBR2, TIMELESS, TK1, TMEM106C, TMX1, TNC,
TNFSF10, TOP2A, TPM1, TPX2, TRIM14, TSPAN13, TSPAN6, TSPAN8, TTK, TXNIP, TYMS, UBR7, UGT2B28, UNG, USP1, VRK1, WNT5A, YKT6, ZWINT
